Organism: Homo sapiens
Source: Harmonizome dataset CMAP Signatures of Differentially Expressed Genes for Small Molecules
Set type: small molecule perturbation
Association: gene-small molecule associations by differential expression of gene following small molecule perturbation
Measurement: gene expression by microarray

Increased expression (100):
ZMIZ2 PYCR3 CCR4 BEGAIN GOSR2 FN1 ZNF335 DEFA4 PBX1 EML2 NID1 HIC2 POMT2 MMP3 PDLIM7 ANK3 PPP1R15A TEX13B GRIK5 CUL7 MNMIP1 RRBP1 SSH3 STARD5 POU5F1B
FCN1 CD200 PMCHL1 STX2 LOC390998 COQ8B RAB6B SRSF7 RNF17 CDK20 STUM TDRD12 SEMA4F ABTB2 KMO SPARCL1 USP34 SBNO2 LTBP2 OSBPL10 SGSH RTEL1 TECPR2 CRMP1 MMP19
INO80B SPHK2 RANBP1 MUC3A KIR2DS1 PDE4DIP ZFYVE9 EDNRA CD59 GABRB2 LIME1 KRT8 SLN ABLIM1 FZD4 TMT1A SKP2 TSPAN4 PAIP2B PCDHGB5 PCNX1 CEACAM6 SDHB OLFML2A SHMT1
TAGLN3 CILP GRTP1 CTDSPL ULBP2 CHRNB3 FOSL2 MAP4 CPA4 RASGRP2 EHD2 CEP41 MYBPH CTSF MRPS12 ATP13A2 APOE YLPM1 GPX2 NRP2 YY1 KHDRBS3 CREM SYDE1 TTC38

Decreased expression (98):
ABCA7, ADGRE1, AEN, BGLAP, CA11, CAPN5, CCDC71, CD300C, CD70, CERT1, CHRNA9, CLCN2, CLIP2, CNTN1, CXCL2, CXXC4, CYP27B1, CYP2W1, DNAH17, DSPP, DYNC2H1, FAAP100, FAM131A, FBP1, FKBPL,
FLT4, GABRA2, GAREM1, GATA6, GIPC1, H3C2, H4C5, HAMP, IFI6, IFT70A, IL3RA, JMJD4, KDM8, KIF3B, LMTK1, LRCH1, LRP5L, LTBP3, LTC4S, MAP1S, MAP3K2, MC1R, MED22, MICOS10P1, MRAS,
MUL1, NDE1, NECAB3, NPFFR1, NT5M, NUPR1, OLR1, OPLAH, PDLIM2, PIM1, PIM2, PIPOX, PITX2, PJA1, PLCD1, PPDPF, PRDM1, PREX2, PSKH1, PTCD2, RAB33A, REC8, RGP1, RNF126P1, SCAI,
SCGB2A2, SGCE, SLC66A1, SLC7A2, SLC7A7, SNX29P2, SOX12, SPATA2L, TBXAS1, THBS4, TRIM25, TSC22D4, TSPAN5, XAB2, YPEL1, ZNF219, ZNF23, ZNF345, ZNF580, ZNF668, ZNF768, ZNF804A, ZNF862

Set: tiaprofenic acid-2492
